Organism: Homo sapiens
Source: Harmonizome dataset Carcinogenome Chemical Perturbation Carcinogenicity Signatures
Set type: small molecule perturbation
Association: gene-small molecule perturbation associations by differential expression of gene following small molecule perturbation
Measurement: gene expression by L1000 assay

Increased expression (17):
- ZNF586 (zinc finger protein 586)
- CDCA4 (cell division cycle associated 4)
- TBX2 (T-box transcription factor 2)
- ZNF134 (zinc finger protein 134)
- PDLIM1 (PDZ and LIM domain 1)
- CEBPD (CCAAT enhancer binding protein delta)
- ADAT1 (adenosine deaminase tRNA specific 1)
- PECR (peroxisomal trans-2-enoyl-CoA reductase)
- ZNF551 (zinc finger protein 551)
- SLC5A6 (solute carrier family 5 member 6)
- LGMN (legumain)
- ZNF419 (zinc finger protein 419)
- LOC124907090 (ankyrin repeat domain-containing protein SOWAHC-like)
- ARAP3 (ArfGAP with RhoGAP domain, ankyrin repeat and PH domain 3)
- COMP (cartilage oligomeric matrix protein)
- GALNS (galactosamine (N-acetyl)-6-sulfatase)
- DEF8 (differentially expressed in FDCP 8 homolog)

Decreased expression (20):
- HSPA8 (heat shock protein family A (Hsp70) member 8)
- ITGAE (integrin subunit alpha E)
- DNAJA3 (DnaJ heat shock protein family (Hsp40) member A3)
- UFM1 (ubiquitin fold modifier 1)
- C2CD5 (C2 calcium dependent domain containing 5)
- SPAG7 (sperm associated antigen 7)
- NGRN (neugrin, neurite outgrowth associated)
- RPS5 (ribosomal protein S5)
- ALDH7A1 (aldehyde dehydrogenase 7 family member A1)
- UNKL (unk like zinc finger)
- SEC24C (SEC24 homolog C, COPII component)
- CCDC51 (coiled-coil domain containing 51)
- PAM16 (presequence translocase associated motor 16)
- ALKBH1 (alkB homolog 1, histone H2A dioxygenase)
- POLR3K (RNA polymerase III subunit K)
- COX6A1 (cytochrome c oxidase subunit 6A1)
- ZC3H7A (zinc finger CCCH-type containing 7A)
- SQSTM1 (sequestosome 1)
- SLC9B2 (solute carrier family 9 member B2)
- EIF3D (eukaryotic translation initiation factor 3 subunit D)

Set: CRCGN015_MCF10A.TP53.M_24H:M21
mestranol 10.87 um perturbation at 24 h in MCF10A.TP53.M (Carcinogenome)
